Gene list: CPC014 HT29 6H-vorinostat-10.0
Species: Homo sapiens
Database: Enrichr library LINCS L1000 Chem Pert
Set type: genes differentially expressed after treatment with a drug or compound
Resource: https://clue.io/

Up-regulated or higher (144):
FBXO24, ATF4, GNAQ, GNAI2, FGF18, RAB3GAP2, CRH, GALR2, KAT2B, HMOX2, DECR2, CUL4B, PROS1, GJB5, KIT, KIAA0753, MCOLN1, BAP1, CDC5L, MZF1, PLS1, P2RY2, COL18A1, DHRS12, ARHGAP28,
ARPP19, CAPN9, DST, STK10, ZNF586, BSPRY, ADH5, ABCC3, APBA1, BABAM2, ALAS1, CA6, RIPOR1, ISOC1, ZNF451, ECPAS, EPS8L1, CAT, POGLUT2, COCH, FOXO4, ZNF329, CA12, ATXN2L, MELK,
IKBKB, COPZ2, CCNA1, CLEC16A, AKAP10, RADX, KIAA0319L, ACTN2, CAPN10, NSMAF, CAPRIN1, ITSN1, KYAT3, COL4A3, CEP72, CRISP1, HTR5A, KBTBD11, CDKL3, DNAH3, COL1A1, SLC35F6, PPIB, HSPH1, GADD45A,
IGHM, BACH2, ANGPTL4, ACOX1, PRCP, MAP3K4, BIRC2, AKR1C3, BNIP3, AVEN, CLU, ALDH7A1, AKR1C2, NREP, PACSIN3, C11orf71, NR0B1, ENSA, DPT, CHRDL1, GTF2H3, ABR, TRIM2, ALDH1B1, GALC,
BCL7C, CCDC59, PATJ, NRG2, PPIG, ZNF593, CEP68, CASQ2, BAX, MIA2, COL6A3, FBXL14, DNASE1L3, LAMA3, HERC6, AKAP1, ARL4C, CDKN2A, DICER1, CCNA2, CELSR3, ETV2, CD3E, TAF7L, DNMT3L,
CCDC144A, GHR, AIRIM, ANXA7, SDHAF3, H2AX, POU3F2, FAM182B, ATP6V0A1, ELK1, CA5BP1, APOE, ATP6V1G1, ACAA2, APOOL, ASAP3, APAF1, TRANK1, MICOS10P1

Down-regulated or lower (129):
- PSMD10 (proteasome 26S subunit, non-ATPase 10)
- ARHGAP25 (Rho GTPase activating protein 25)
- FHL1 (four and a half LIM domains 1)
- NUSAP1 (nucleolar and spindle associated protein 1)
- CASP3 (caspase 3)
- CDX1 (caudal type homeobox 1)
- KCND3 (potassium voltage-gated channel subfamily D member 3)
- RECK (reversion inducing cysteine rich protein with kazal motifs)
- CLASRP (CLK4 associating serine/arginine rich protein)
- BMP5 (bone morphogenetic protein 5)
- TPI1 (triosephosphate isomerase 1)
- COX5B (cytochrome c oxidase subunit 5B)
- LOC100170939
- CTRB2 (chymotrypsinogen B2)
- GAL (galanin and GMAP prepropeptide)
- GJB1 (gap junction protein beta 1)
- PRDX6 (peroxiredoxin 6)
- RFX5 (regulatory factor X5)
- CCDC88A (coiled-coil and HOOK domain protein 88A)
- CLIP1 (CAP-Gly domain containing linker protein 1)
- METRN (meteorin, glial cell differentiation regulator)
- GUF1 (GTP binding elongation factor GUF1)
- RBM48 (RNA binding motif protein 48)
- PPP1R17 (protein phosphatase 1 regulatory subunit 17)
- NOS3 (nitric oxide synthase 3)
- RBM6 (RNA binding motif protein 6)
- BDKRB2 (bradykinin receptor B2)
- ATP5MG (ATP synthase membrane subunit g)
- RPAP1 (RNA polymerase II associated protein 1)
- GNG11 (G protein subunit gamma 11)
- CYP2A7P1 (cytochrome P450 family 2 subfamily A member 7 pseudogene 1)
- SH3BP5 (SH3 domain binding protein 5)
- ASGR1 (asialoglycoprotein receptor 1)
- ALX3 (ALX homeobox 3)
- AGK (acylglycerol kinase)
- ZNF232 (zinc finger protein 232)
- CBS (cystathionine beta-synthase)
- MNAT1 (MNAT1 component of CDK activating kinase)
- STAT5B (signal transducer and activator of transcription 5B)
- DKK3 (dickkopf Wnt signaling pathway inhibitor 3)
- AHSP (alpha hemoglobin stabilizing protein)
- CEP57 (centrosomal protein 57)
- DPP6 (dipeptidyl peptidase like 6)
- PPM1H (protein phosphatase, Mg2+/Mn2+ dependent 1H)
- AURKA (aurora kinase A)
- CDK5RAP3 (CDK5 regulatory subunit associated protein 3)
- BEX4 (brain expressed X-linked 4)
- HILPDA (hypoxia inducible lipid droplet associated)
- HFE (homeostatic iron regulator)
- VCAN (versican)
- HS6ST1 (heparan sulfate 6-O-sulfotransferase 1)
- ATP2C1 (ATPase secretory pathway Ca2+ transporting 1)
- CAMK2B (calcium/calmodulin dependent protein kinase II beta)
- FBXO28 (F-box protein 28)
- CLDN7 (claudin 7)
- METTL4 (methyltransferase 4, N6-adenosine)
- AKR1C1 (aldo-keto reductase family 1 member C1)
- COL5A1 (collagen type V alpha 1 chain)
- CRTC3 (CREB regulated transcription coactivator 3)
- TUBB6 (tubulin beta 6 class V)
- ADM (adrenomedullin)
- CROCC (ciliary rootlet coiled-coil, rootletin)
- USP14 (ubiquitin specific peptidase 14)
- CD244 (CD244 molecule)
- CRY2 (cryptochrome circadian regulator 2)
- EYA2 (EYA transcriptional coactivator and phosphatase 2)
- ASMT (acetylserotonin O-methyltransferase)
- HMG20B (high mobility group 20B)
- DAXX (death domain associated protein)
- CUL9 (cullin 9)
- ITCH (itchy E3 ubiquitin protein ligase)
- COL6A1 (collagen type VI alpha 1 chain)
- PUM2 (pumilio RNA binding family member 2)
- HSD17B11 (hydroxysteroid 17-beta dehydrogenase 11)
- DMAC2L (distal membrane arm assembly component 2 like)
- VPS72 (vacuolar protein sorting 72 homolog)
- DNM2 (dynamin 2)
- SESN1 (sestrin 1)
- EPO (erythropoietin)
- ZRSR2 (zinc finger CCCH-type, RNA binding motif and serine/arginine rich 2)
- CDKN1C (cyclin dependent kinase inhibitor 1C)
- AKR7A3 (aldo-keto reductase family 7 member A3)
- NIPSNAP1 (nipsnap homolog 1)
- DPH5 (diphthamide biosynthesis 5)
- B4GALT1 (beta-1,4-galactosyltransferase 1)
- TCERG1 (transcription elongation regulator 1)
- CLN5 (CLN5 lysosomal BMP synthase)
- CCDC81 (coiled-coil domain containing 81)
- DCLK2 (doublecortin like kinase 2)
- FOXF1 (forkhead box F1)
- DIP2C (DIP2 acetate--CoA ligase C (putative))
- SPTAN1 (spectrin alpha, non-erythrocytic 1)
- IL16 (interleukin 16)
- SLC25A46 (solute carrier family 25 member 46)
- JPT2 (Jupiter microtubule associated homolog 2)
- CISD1 (CDGSH iron sulfur domain 1)
- TMCO1 (transmembrane and coiled-coil domains 1)
- INVS (inversin)
- PRR15L (proline rich 15 like)
- IFNA2 (interferon alpha 2)
- NOC2L (NOC2 like nucleolar associated transcriptional repressor)
- EXOSC4 (exosome component 4)
- FAM149B1 (family with sequence similarity 149 member B1)
- SMNDC1 (survival motor neuron domain containing 1)
- ALMS1 (ALMS1 centrosome and basal body associated protein)
- CSPG5 (chondroitin sulfate proteoglycan 5)
- CHL1 (cell adhesion molecule L1 like)
- COLQ (collagen like tail subunit of asymmetric acetylcholinesterase)
- ARID5B (AT-rich interaction domain 5B)
- CAV1 (caveolin 1)
- TLR8 (toll like receptor 8)
- BAHCC1 (BAH domain and coiled-coil containing 1)
- MST1R (macrophage stimulating 1 receptor)
- GPR137 (G protein-coupled receptor 137)
- GAP43 (growth associated protein 43)
- JMJD6 (jumonji domain containing 6, arginine demethylase and lysine hydroxylase)
- FXYD7 (FXYD domain containing ion transport regulator 7)
- NUS1P3 (NUS1 pseudogene 3)
- CD6 (CD6 molecule)
- CRIM1 (cysteine rich transmembrane BMP regulator 1)
- BECN1 (beclin 1)
- EHBP1 (EH domain binding protein 1)
- LIPA (lipase A, lysosomal acid type)
- BRD3 (bromodomain containing 3)
- FGA (fibrinogen alpha chain)
- CADM4 (cell adhesion molecule 4)
- MYO1F (myosin IF)
- BBS7 (Bardet-Biedl syndrome 7)
- FHL2 (four and a half LIM domains 2)
